QW-BI-011
Homo sapiens, Enrichr library LINCS L1000 Chem Pert Consensus Sigs

Set type: genes differentially expressed after treatment with a drug or compound
Resource: https://maayanlab.cloud/sigcom-lincs/#/Download

Up-regulated or higher (248):
SEC24D, SRGN, RALGDS, PCNA, CXCL1, CXCL5, RPS4Y1, PROM1, LASP1, NDRG1, IVNS1ABP, BNIP3, HNRNPA0, FXYD3, SERPINB2, GAS1, CYBA, LTF, CCNA1, CD55, TNFRSF10B, GALC, RAD23B, NAMPT, AEBP1,
CRYAB, TFPI2, P2RX5, SLC1A1, ITGA4, ADGRL2, PGM1, SLC1A4, CNN1, NLGN4X, NT5E, PLAAT4, LYZ, ADM, HLA-DRA, VNN1, MUC5B, MYRF, ACTC1, FEZ1, TPD52L1, CEMIP, TNFAIP3, S100P, IGFBP3,
ZFP36L2, MMP12, S100A12, FA2H, C3, AKR1B1, CLIC4, OXTR, MEIS1, MFAP5, PTP4A1, KRT23, MAN2A1, TXNL4B, BAX, EFHD2, CXCL8, AHNAK, TFF3, MAMLD1, CEACAM1, IRS1, DHRS9, ANOS1, TYMS,
MAP4K4, RARRES1, PDZK1IP1, MARCKS, AQP3, ERBB3, VCAN, EMX2, IL6, BHLHE41, HCLS1, FBLN5, HMGCS2, EHF, LXN, CEACAM5, GALNT12, EPN2, DLST, CASP10, SRPX2, LUM, TBC1D9, LCN2, MET,
CDCA4, TMEM123, LAMA4, MAP3K5, PPP2R5E, HSPG2, LMO2, TSPAN8, TOR1A, CSGALNACT1, INHBA, SGK1, THBS2, RGS4, ALOX5AP, ALDH1A3, POU2AF1, HK2, PLAT, RTN2, ADAMTS1, CCN2, ETS1, RHOH, CD53,
STK17A, GALNT3, KRT19, ACKR3, TMEM45A, TAF15, TNFRSF11B, PDCD6IP, MAP7, PYCARD, PDGFRA, SLC39A8, GREM1, STAR, SETBP1, TFRC, MBOAT7, DEPTOR, WFDC2, PLOD2, F2R, LAMP5, TFF1, LAMB1, TRAF5,
PDGFD, TGM2, PLK2, PFKFB3, S100A9, KRT15, MOXD1, RIOK3, PODXL, VLDLR, NFASC, CYTIP, FNDC3B, CEACAM6, TRIM22, UNG, CYB5R2, TMED9, UBE2A, LAT2, RCAN1, FLNA, COL4A5, SIRPA, MGP,
GOLGA8A, CHAC1, INAVA, SOD2, TBC1D9B, STC1, FABP7, TNIP1, SMARCA2, CTSZ, CHSY1, CA2, S100A7, PTCH1, PI3, TCN1, CDH2, EHD3, LMNB1, SIK1, ARPC3, F3, KNTC1, TSPAN13, COL15A1,
TACSTD2, ADCY7, STC2, SLPI, STX1A, SLC7A5, CDC42, RECK, KRT7, FAP, WIPF1, GRB14, MYO1D, PSAT1, MMP7, UGT2B28, AMIGO2, HEG1, HBEGF, SH3YL1, MGLL, MCL1, RASSF1, LTBP2, PIP,
DTX4, TGFA, PDZRN3, NKG7, SFRP1, CLEC11A, CSTA, ACAA1, LAMA2, RNH1, SERPINA3, SERPINE2, PNMA2, CEACAM7, PTGIS, IGFBP5, YBX3, ALCAM, AK4, CALD1, DCTD, MYB, PRKCD

Down-regulated or lower (244):
ABCC4, ABCD3, ADIRF, ADK, AGO3, ALOX15B, AMPH, AP3S1, APOB, ARG2, ASB13, ASMTL, ASXL2, ATP7A, BABAM1, BAG3, BAIAP2, BBX, BCAM, BEX3, CACNA2D2, CADM1, CCNF, CD163, CD36,
CD4, CD52, CDH18, CDKN1B, CEP70, CGA, CHI3L1, CHP1, CHRNA9, CIRBP, CLCN4, CLEC3B, CLU, CNTNAP2, COL2A1, COMT, CPA3, CPNE1, CRABP1, CREB1, CREBL2, CRELD2, CSNK1A1, CTNS, CUX2,
CXCL13, CYP1A1, CYP4B1, DAB2, DCUN1D1, DCXR, DHRS11, DNAJA3, DNAJB1, EDNRA, EFHC2, EIF3G, ENPP1, EPHA4, EPHB2, EPHX1, ERAL1, ERGIC3, ESD, FAH, FAM169A, FASN, FGFR1, FKBP5, GAL,
GALNT1, GBP2, GIMAP6, GLO1, GMPR, GNPDA1, GPNMB, GPX3, GSK3B, GSPT2, GSTZ1, GTF2IRD1, GUCY1A1, HCFC1R1, HEXB, HIRIP3, HMG20B, HMGCS1, HMGN3, HMGN5, HMOX1, HPCAL1, HPGD, HPSE, HSPA1A,
HSPA8, ID1, IFI6, IFIT2, IFT27, ING3, INTS6, IRF7, ITGB1, JRKL, KLF9, KRAS, KRT1, LAMP3, LAPTM4B, LIPA, LMO3, LONP2, LRRC15, LUZP1, LYPD1, LYRM4, MAFB, MAOB, MAP2,
MCUR1, MERTK, MICAL2, MID1, MMP19, MNAT1, MRPL57, MRPS31, MT1E, MTF2, MYT1L, NAP1L2, NDRG3, NDUFB7, NFAT5, NME7, NPL, NQO2, NR2F6, NXF3, NXN, OLFM1, PAGE4, PAK1, PAK1IP1,
PCGF1, PDZD2, PEG10, PFN2, PHF20, PIN1, PIR, PITPNB, PLA1A, PLD3, PLEKHF2, PLEKHM1, PLK1, PLPBP, POGLUT2, PPP1R13B, PPP2R3C, PPP3CA, PPT1, PSMA7, PSMD1, PTN, PVALB, RAB13, RAB29,
RABGAP1L, RANBP1, RAP2A, REG3A, RHOC, RNASE1, RNF115, RPA3, RRAGC, SCAND1, SCML1, SEPHS2, SERPINI1, SFN, SFTPA2, SFTPC, SFTPD, SH3TC1, SIRT3, SLC16A6, SLC5A6, SLC7A7, SLC7A8, SMAD1, SNAP29,
SORBS3, SSBP2, SST, STXBP6, SUCO, SULT1A1, SULT1A2, SV2A, SYT1, TARDBP, TBX3, TCEAL2, TCEAL9, TDP2, TDRD3, TECR, TEX30, TFPI, TIMM22, TIPRL, TMEM106B, TMSB15A, TNNT1, TPP1, TPSAB1,
TPSB2, TPST2, TSC22D1, TTLL1, TUBB2B, UBQLN2, UFD1, UGDH, USE1, USP13, UTP11, VSIG4, WNT11, WT1, YTHDF1, ZBTB16, ZBTB20, ZNF148, ZNF91
